# CPC007 A549 24H-BRD-K60870698-10.0

Organism: Homo sapiens
Source: Enrichr library LINCS L1000 Chem Pert
Set type: genes differentially expressed after treatment with a drug or compound
Resource: https://clue.io/

Up-regulated or higher (136):
ABCA4, ABCF1, ACVRL1, ADCY2, ADRA1A, ADRA2C, AKR1B1, ALDH3A2, ANP32A, ANXA11, AP2S1, APBA1, APEH, APOO, ARHGEF2, ARID4B, ARID5B, ASPH, ATG9A, BAP1, BCLAF1, BIRC2, C11orf71, C1orf35, CBX3,
CCDC25, CCDC59, CCND3, CDC42EP1, CDC5L, CDH15, CDK6, CDKN2A, CEP76, CHMP1B, CHRNA9, CLDN7, CNPY2, COL1A1, COLGALT2, CREB3L1, CRKL, CTRB2, CYP2A6, CYP51A1, DBH, DCTD, DERA, DICER1, DNAI2,
DSN1, DTNB, EPOR, EPS8, ERAL1, EZH1, FAIM, FBXL12, FBXO24, FLJ42627, FLOT1, FSTL3, GABARAPL1, GABRB3, GAP43, GAPDH, GHR, GNAI2, GRN, GTF2H3, GUF1, HDC, HDGFL3, HEMK1, HFE,
HIGD1B, HNF4G, HSPH1, HUS1, IFT122, IGHM, ITGB3, ITM2B, JPT2, KIF18B, KIF5C, KIRREL1, KLHL26, LIMCH1, LOXL1, LSM14A, MARS1, MELK, MPIG6B, MTHFD2, NABP1, NKAPD1, NPBWR2, NPEPL1, NPHP4,
NR2F6, NUDT21, NUSAP1, PEX5L, PHGDH, PKLR, PKP3, PMP22, PMPCA, PNLIPRP2, POU5F1P4, PPARG, PPP1CC, PRCP, PTK2B, RADX, RAP1GAP, RARB, REEP4, REG1CP, RER1, RHOA, RHOV, RPA1, SLC25A14,
SLC5A6, SOX11, SPEN, SQOR, ST3GAL6, STAT3, STIMATE, TLCD3A, TRIM13, VWA7, ZNF586

Down-regulated or lower (171):
H2BC8, CALM3, CDKN1C, CD80, DSP, TCF12, ALOX5AP, HIF1A, NR2F6, CNOT7, ACOT7, GABRA6, TEF, UBE2L6, ADAMTS7, DAXX, NFIL3, GFI1B, DOCK9, ATP7A, ALDH7A1, ZNF79, ZNF862, MISP, GPATCH3,
ACTL8, POP4, COL4A4, BABAM2, CHN2, CYP1A1, TJP1, HNRNPL, CALU, PSORS1C2, CHD3, GABRR2, COPS7B, BCAR3, DIDO1, RRN3, CTAG2, PIN1P1, CRB1, VPS72, BTN3A1, JUN, EPHA4, B3GALT1, ARAP2,
TRIB1, AJAP1, DUSP3, ANGEL2, KCND3, METTL4, INHBE, HAX1, ZNF821, CDV3, ODAD2, NENF, GMPR2, CES3, DTX2, STUM, CPNE6, BCL6, ZNF783, STAT5B, CLEC7A, ATP6V0C, HBB, CLSTN1, CASP2,
PTPRF, GRB14, C2CD2, CSGALNACT2, CLEC1B, FUBP1, ATP6V1D, CCL18, HFE, RPAP1, ZNHIT3, NOC2L, ELF4, FBXO11, CD86, CALHM2, STUB1, PROS1, COX7B, CLN3, CLINT1, ELK4, CCSER2, GPRASP3, CHIC2,
GTF2A1, ALDH9A1, GPR161, ARHGEF7, WNT6, DNASE2, ABCC8, CASKIN2, ULK2, ACTB, CDC16, GDI2, PAICS, AP4S1, CFLAR, ZDHHC6, MIF, BAIAP3, ASB1, CRNN, BAD, AMH, CAPZA1, ATP6V0A2, ZMYM2,
CRYAB, CDK1, ZNHIT6, ALDH6A1, NRTN, CHL1, ADAM3A, AKR1C1, ZNHIT2, ARMH3, EFNA4, CASP10, UBE3C, KIAA0509, DOT1L, CEBPD, ALDOA, DECR2, SLC25A46, NRSN2, FASTKD5, COPS8, PARP2, LILRB3, HAB1,
IHH, CLEC2B, ARHGAP33, H2AZ2, CEP97, FMO2, OXCT1, ATF4, CCL22, ABHD5, PRAMEF11, AP1S1, LSR, AARS1, ANXA2P3, COX7A2, RPN1, EIF5A, HROB, IFI44L, CSF2RA
